# CRCGN015_MCF10A_48H:L01

Organism: Homo sapiens
Source: Harmonizome dataset Carcinogenome Chemical Perturbation Carcinogenicity Signatures
Set type: small molecule perturbation
Association: gene-small molecule perturbation associations by differential expression of gene following small molecule perturbation
Measurement: gene expression by L1000 assay

aflatoxin-b1 96.31 um perturbation at 48 h in MCF10A (Carcinogenome)

Increased expression (838):
CDPF1, FHL2, EPN2, USP7, RGS2, IGHMBP2, POLD4, GPR87, INTS3, ESRP2, CALCOCO1, WHRN, SIN3B, DDB2, MAPKBP1, PLAG1, ARAP2, SNRNP35, TBX21, CNKSR1, TSGA10, PLK3, PTGS2, CDK5RAP1, PRKRIP1,
ADAM2, ZNF79, TMEM134, CPT1B, METTL22, FBRS, CASD1, DNAJB2, GRIA2, HERC6, CYP2W1, FDXR, CRELD1, HECTD4, CAMTA2, DUSP14, ZNF768, AEN, OR10H1, EPS8L2, CUL7, GSAP, LUC7L, DDX27, IQSEC2,
VPS37C, TMCC2, AP1G1, FURIN, IL17B, EBI3, ARID5A, SRPK3, IFT140, IPPK, SHFL, COL5A3, SRRM2, ZNF506, PAEP, KIF26B, TBC1D17, PHLDA3, KAT2A, DPP3, SLC2A1, BIRC7, HRH2, RGPD1, SLC6A11,
ABCA7, LOC102724428, PRR15L, SORBS1, ALOXE3, KRT16, CDC16, MAPK8IP3, CSNK1E, CCS, AVIL, ZC2HC1C, TUFT1, ZDHHC11B, CACNA1D, ANKRA2, SETD1A, CDIPT, DNAH7, FAM193A, WNK1, SFRP5, PPME1, GAK, RNLS,
B3GAT1, ZBTB22, CXCR5, DMWD, GRAMD1C, IZUMO4, ZRSR2, ARHGEF26, ITPKC, IDUA, BATF, SOCS3, SOX5, SLC22A1, LYPD3, RSPH10B2, DRC4, TRIB1, HIVEP1, E4F1, SLITRK3, DCUN1D2, ABL2, IQSEC3, AP1G2,
CACNB2, RHBDF1, CLSTN3, PSMB10, RANBP10, ADAT1, PKD1, GDI1, BNC1, IL13, TUBA8, EFHC1, IRS1, FILIP1L, TUBG2, PTPN1, FRY, PTGIR, TMEM120B, ZNF821, CDIP1, TPCN1, PHAF1, MAPK10, MYL7,
GJA3, HSPBAP1, FEM1C, ABCA12, DMPK, CLDN9, GNG3, BLCAP, SPSB3, EVC, ZNF23, IP6K2, NGB, VPS9D1, USP6NL, AGBL2, PPP1R9A, SEMA3C, PHF21A, CEP104, MSI1, OSBPL2, ADARB2, COL4A5, ZNF358,
PLTP, MYO15A, LONP1, INPPL1, PCID2, COLQ, DNAH17, CCDC169-SOHLH2, AICDA, RGL2, NRIP2, PDXDC1, MYLK3, TEAD3, KCND2, CMTR1, COL7A1, WIF1, COQ8B, DVL1, NAXD, ZNF337, UBR2, PTP4A3, ANXA8L1,
NOP2, ADGRB1, ABCC10, PLSCR3, UBE2L6, IST1, APOBEC3F, TFE3, MBD1, DNAAF1, H2BC21, ZFP36, IRF7, IL36RN, SYT17, SPRY4, PSPN, WDR26, SPAG8, CPTP, HECTD3, CLK3, FAT1, PPL, RBCK1,
CPEB3, OAS2, TRIM31, KCNK1, CRYGB, TICAM1, HCN2, CARS2, CFAP69, ZNF629, ZNF248, JPH2, POLL, ZNF692, APBA2, UBE2V1, TBC1D3G, NBEAL2, AGAP4, MICALL2, GLRB, RNF10, GALR1, DUSP4, APEX2,
BRINP1, ADAMTS13, FUT5, ZNF133, NCALD, EFNB1, SSTR5, TUT1, DNASE2B, ZCCHC2, MICALL1, EXOC6B, BANP, RBM41, ZNF444, SLC9A8, HUNK, ESR1, CFAP44, ZSWIM8, FAM90A1, NFIA, CCL27, PANK4, NDOR1,
ALOX15B, RUNDC3A, ANKZF1, SGCA, KHDRBS2, POLH, LCAT, PWP2, FARP2, KIAA0319, KRT75, LY6G6F-LY6G6D, OR2F1, TMPRSS6, CDCP1, ACSL6, SESN1, KDM8, WFDC1, ABCC8, HBA1, NEBL, ERCC5, NUAK1, PCDH17,
TPSD1, SP140, PHYHIP, MAP3K7CL, TFAP2A, KRT9, NR5A1, CAB39L, ZCWPW1, TTBK2, PLEKHM2, ADAMTS6, SYNPO2, NOTCH1, PPFIA4, ACTL7B, KRT3, GOLGB1, PPP2R5B, COL16A1, LFNG, LOC122539214, TMEM40, ZFYVE26, CLCN7,
RABGEF1, SPTB, EFCC1, COL21A1, GORASP1, GAREM1, CTSF, KIF25, COL9A2, CLCN6, NMNAT2, LPIN2, YPEL5, ZC3H12A, SERPINB7, ATOSB, ADAMTS8, HTR5A, ADAMTS12, RHBDL1, DENND2A, IL5, CEP170B, A4GALT, DDX60,
RASA2, SLC8A2, MICAL2, GPR45, KDM6B, MAP1LC3C, TAFAZZIN, PRH1-TAS2R14, BCAS1, SLC17A6, FSTL4, PLXNB2, MMP11, PCDHA10, ZNF350, NTN3, BSCL2, UCN, COL9A1, OTUD7B, RGS11, MYH4, COL2A1, PRKCE, NOMO3,
DLG5, PICK1, HSFX2, REEP2, ARHGEF18, OAS1, SPI1, HERC2, KCND3, GPC5, CFAP46, RNF123, ADGRB3, GTF2IRD2B, MPIG6B, NME3, SLC30A1, TXNRD2, PDZRN4, LORICRIN, ASPHD1, SYP, TMEM186, KRT31, PHF13,
USP27X, GRIN2C, MINDY3, PLXNB1, HSPB3, ZNF514, NPC1, EXD3, TSC1, CCL11, FOXP3, PROZ, ATXN2, IL1RAPL1, KDM6A, MYO6, ULK1, FOLH1, SLC1A6, PIGV, PVALB, GPR37L1, NUP58, UBR4, SLC26A1,
CPLX2, CNGA1, ATG4B, DTNB, DHX58, ANKRD37, CCDC86, ZSCAN2, ARHGAP29, MEF2D, SETD6, DYNLRB1, FAM174B, HTN3, NAA60, ARSD, QRICH1, ACAA1, ELMO3, LAP3, MATN4, MEIS1, CD2BP2, GOLGA8F, MORN1,
GPR132, SDK2, IER5, REPS1, CA10, ADRA2B, SRF, DNAI1, MRC2, CST2, ZFR2, IL26, NPIPB5, MYBPC3, NRXN3, PPFIA2, LZTR1, HTN1, SMR3A, SNAPC4, MMP23B, PLXNB3, ZNF446, WSCD1, FBXO24,
GRIA4, MAG, DDX17, CACNA1C, WLS, EPHA2, TACR2, DOHH, NDUFB4, SPATA2L, PHKG2, CLBA1, GOLGA8A, RHBDF2, RYR3, SPATA6L, HIP1R, SEC61A2, DUSP6, SPEG, BARX1, KRT24, TRIM22, KIR3DL3, CD55,
MOSPD3, CUL4A, ACTG2, RAPSN, CCNT2, CA6, ANKRD34C, CACNG2, SLC4A3, FRS3, RPS6KA6, SLC6A1, ZNF205, RHOF, NFATC3, AUP1, INHBA, FNDC11, PSORS1C2, RABEP2, ABCA2, FGF3, WDR25, MYOD1, BRSK2,
SBSPON, MOK, KIAA0232, SLC6A9, CAPRIN2, CREBBP, SLC22A7, SCN4A, PRSS53, ADGRF1, KIR3DL2, POF1B, PRSS8, ABI1, GALT, TREX2, CDC34, IL2RA, CD70, MX2, STXBP5L, PPIL6, SLC67A1, SEMA3D, PSME3IP1,
SNAP91, FCN2, CRY2, ADAMTS7, PTPN20, VPS35L, TNFSF9, NANOS2, CERS4, PRPF3, DCAF8, ITIH4, BDKRB2, WDR19, LRCH1, COL1A1, TRPV4, GPRIN2, FN3K, UBAP1, STK38L, DUSP7, ZC3H7A, CHPF2, DNAI4,
RFX4, TLL2, TSPO2, KRT6B, KCNB1, PDCD1, MTMR10, RIC3, KLRD1, LOC128966570, INSIG2, RWDD2A, FMOD, TNFRSF8, CHRNA4, SMG9, CNKSR3, POPDC2, ADCYAP1, SDC4, TACC2, LUZP2, SHARPIN, CABP2, TP53AIP1,
CCDC92, MADD, LRRC14, NFS1, IL20RA, BLNK, AGER, RASGRP3, POFUT2, CABP1, UCP3, CLUL1, CST5, MAPK8IP2, EFNA3, NPAS1, TLE6, MGRN1, RAB4B, DRC3, TESK1, IL22RA1, PELI1, GMEB2, NVL,
BCL2L10, AGTR2, MTUS2, SCT, WRAP73, URGCP, ERMAP, NELFA, PRDM9, GTPBP1, MDM2, DHX38, KPLCE, ORAI3, SLC1A2, MRNIP, STAT1, HAGH, AFF3, KIF1A, CLEC16A, ONECUT1, UCP1, TRPS1, IRF3,
PACS1, RFX3, ELMO2, TAC4, R3HDM4, CD160, UPK1A, TCHH, ACSBG1, NDST2, SPG7, NPFF, BRINP3, FETUB, IFT38, FBXO2, ATP8B2, FOXI1, KRTAP5-3, DNASE1L2, RAB40A, IL10, USP47, SNED1, TMEM50A,
KLRF1, ASB1, OR2H1, PTK2B, KRT34, MGLL, AGRN, SCO2, GATA2, AP1M2, ARMCX4, PERP, NDUFAF5, MATN1, UGT2A1, DLK1, HLA-DOA, AP5Z1, KCNG2, MMAB, OGDH, TFEB, THAP4, IL12B, DCAF4,
CBR4, ARFGAP1, SAFB2, THBS3, DNAI7, TBX4, MAD2L1BP, MOG, ATP6AP1, KRT85, TSHB, COL11A2, GGA1, SCN1A, KNL1, KIRREL1, MARK4, ULBP1, DOCK3, MASP1, NEURL1, SLC12A9, ATF3, PDPK1, PACSIN3,
LMNA, DNAJC17, NEU2, COPB2, COL5A2, TUT7, MYH11, FBXO41, ROBO4, HEATR6, AKAP13, ZNF331, RMC1, IL37, ERCC6, OVOL2, MLLT1, IFT54, SMIM44, OXSR1, AVPR2, CCDC134, PF4, CADM3, MAGI2,
PSORS1C1, SNCB, CCDC33, PRR36, SLC2A11, HTR2A, SYNPO2L, UVRAG, ZNF749, ROM1, MLF2, PRSS50, SCRN3, WDR37, CUL9, CACNA1E, ALX3, MAP4K3, SSPN, SLC2A4, PPP4R1, MOGAT3, SMURF1, C2CD2, PLA2G4B,
RIMS1, L3MBTL1, MUC16, SLC25A22, CATSPERH, SEC14L4, HADHB, SARM1, CCL1, CYP2A7, GALNS, ALS2CL, VEZT, MFSD6, PLGLB2, BMPR2, EPN3, KAT2B, SOCS2, SCUBE2, OPRD1, ZNF668, CALML5, MUC13, LMO7,
VPS16, FGD1, PATJ, PBXIP1, IRF6, PARP3, GRM5, DES, LMTK1, SLC52A1, TERF2IP, GNAT1, KDR, STX11, KATNBL1, CDSN, PKP1, TRIM6-TRIM34, TTC21B, GRIK4, CRHBP, KIR3DL1, GDF15, UNC13A, FBN2,
GPKOW, ANK1, ISG15, AARSD1, PTCD2, AKAP5, ACTA2, SHC3, PNMA3, APOL5, ARHGEF17, MROH9, PAOX

Decreased expression (368):
CCNB2, KIF14, PCNA, CDC20, ASPM, TOP2A, BIRC5, CCNA2, DCK, KIF20A, UBE2C, MAD2L1, PLK1, TTK, CRK, MCM6, KIF11, HMMR, H2AZ1, POLE2, SPC25, KIF18A, HJURP, CDK1, NUSAP1,
OIP5, NCAPG2, DLGAP5, SPAG5, IGFBP7, ANXA3, EZH2, PARP1, CDKN3, MKI67, CENPA, HMGB2, EXO1, DEPDC1, PIMREG, CDCA8, MELK, LMNB1, PTTG1, KIF23, NEK2, KIF4A, STMN1, KIF15, CEP55,
RACGAP1, PRC1, CHEK1, TK1, NCAPH, DDX10, FOXM1, NEIL3, TPX2, ASF1B, SMC4, PSMG1, HPRT1, CENPU, PBK, FEN1, ATAD2, CDK2, GINS2, LBR, GTSE1, MCM5, DTL, TRIP13, FBXO5,
MCM10, ZDHHC6, SHCBP1, TROAP, MTHFD2, KIF18B, ZNF83, CDC6, DBF4, SPDL1, CDCA3, CKS2, NDC80, PHGDH, STIL, PSRC1, DNAJC9, FANCI, CENPE, CENPN, KPNA2, CD24, DONSON, DHFR, PCLAF,
CDK4, ITGAE, HACD3, BRCA1, TMPO, NDC1, PPID, ECT2, NABP2, ANP32E, TP53RK, DSN1, CDC25C, CDC45, RMND1, PRRX2, GGH, ELOVL6, MCM7, MCM4, LDHB, OAT, CEP170, RRM2, PTGES3,
NCAPD3, EXOSC9, CASP7, TRMT5, CBR3, TMEM38B, KIF20B, SNRPA, TIPIN, C1QBP, CTNNAL1, DCXR, HDAC2, ZWINT, CSRP2, TMX1, VRK1, MCM3, UNG, NUP37, SAP30L, LTF, RFC4, ALG9, FIRRM,
CCNB1, SNRPB2, BLMH, NCAPG, UBE2S, SLC25A46, OXCT1, ECHDC1, SNRPE, PARP2, RXYLT1, RFC3, PLK4, HELLS, MSH2, MYBL2, WDHD1, ZWILCH, CKAP2, ITGB3BP, RPA3, ORC6, XRCC5, CENPF, RFC5,
ADD3, TRIM28, RMI1, MANEA, PCMT1, RFC2, LYRM2, CENPX, CDT1, JPT1, CENPS-CORT, RBBP8, SLC35A5, RAB4A, CYCS, CENPM, CENPI, ABCE1, MTHFD1, SKA1, CKS1B, CCDC15, CAPRIN1, H1-10, BORA,
SRSF2, H2AX, TACC3, ARPC1A, HADH, NUCKS1, FN3KRP, CASP8AP2, SHMT1, CLN6, TDP1, SLC25A10, PARPBP, LPGAT1, RPP25, CHRNA5, AURKA, CRYZ, LSM2, HNRNPA2B1, TMEM267, CREG1, DLAT, TXNDC9, DPY19L4,
HMGB1, ANAPC15, GPS1, YWHAE, HAUS4, NSMCE4A, LSM6, ADI1, RDX, CDC25B, CRLF3, ATAD5, POLK, CTR9, HNRNPF, MIS18A, TARS1, SAV1, GEMIN2, MRPL12, RPAP3, ARHGDIA, SUPT16H, EIF4A3, DCPH1,
EIF4EBP1, MIS18BP1, SPATS2, EXOSC8, TUBGCP4, SDHD, CXCL12, SRSF3, NUDT15, ERCC6L, HMGN4, GOLT1B, USP39, INSIG1, SLC25A40, SUV39H1, SIVA1, POLE3, ARMC1, IMPA1, SAP30, GINS1, FBL, UXT, LSM4,
LAPTM4B, PTDSS1, LSM3, MPC2, WDR12, GTPBP8, F2R, CDCA4, ALG6, MTDH, CASP6, MIS12, POLE, DEK, HNRNPM, TUBB, HERPUD1, KIFC1, CEP57, RAB33B, RMDN1, IGFBP4, DHRS3, PENK, CD58,
TSPAN3, NPM1, RFWD3, MCUB, USP1, RBMX, BUB1, CALU, LOC128966597, MACROH2A2, PSIP1, DENND10, RRM1, CYREN, ARL6IP1, RBBP5, AP2M1, TNFSF10, DKK1, ASRGL1, PRDX4, SNRPD2, ERAP2, SNRPB, RPL39L,
PPP2R3C, RAD51AP1, LARP7, NT5DC2, CHMP6, TIMM8B, CDKN2C, RIPPLY2-CYB5R4, ALDH9A1, IMPDH2, PLPBP, GCLM, PPA1, SUZ12, YBX1, HOXC6, SRPRB, PLAAT3, UBE2V2, WDR76, DCLRE1A, PLEKHJ1, PUS7L, ENY2, COQ2,
MCMBP, CHORDC1, QSER1, TPK1, CHPT1, BRIX1, RPL18A, CNOT9, H2AZ2, GPN3, TBCCD1, EYA2, HMGB3, HSPD1, PRRG4, UBR7, IGFBP6, GMPPB
